Gene set: CLDN1_OE_GDS3510_31_human_CL1-5 cells
Species: Homo sapiens
Database: Harmonizome dataset GEO Signatures of Differentially Expressed Genes for Gene Perturbations
Study: GDS3510
Link: http://www.ncbi.nlm.nih.gov/geo/query/acc.cgi?acc=GDS3510
Set type: gene perturbation
Association: gene-gene associations by differential expression of gene A following perturbation of gene B
Measurement: gene expression by microarray

Increased expression (231):
ABLIM3, ADAMTS20, ADAT3, ADGRG6, ADM, AKAP9, ALDOB, AMIGO2, ANGPT2, ANKRD33B, ANKRD36B, ANXA2, ANXA3, APCDD1L, AREG, ARRDC3, ATP10D, ATP8B1, ATP8B5P, AXL, BASP1, BEX5, BPI, CAMK2B, CAP2,
CBR4, CCDC9B, CCN1, CCN2, CDC20B, CDC42EP4, CDH2, CFAP263, CHSY3, CILP, CLIP3, CLN8, CNIH3, CNN3, CNTN2, COL5A2, CRH, CRISPLD1, CRYBG1, CSH2, CYB5R2, DENND10, DHRS12, DHRS7, DLG5-AS1,
DNAJB8, DTX3L, EDN1, EGFLAM, EMB, ENKUR, F2R, F2RL1, FBXL7, FCGR1BP, FENDRR, FIGN, FN1, FNDC3B, FSHB, GABPA, GABRA5, GBP3, GCA, GCG, GNAI1, GPAT3, GPR156, GPR19, GPR20,
GPR68, GPX8, GRAMD2B, GRIA2, GTF2H4, GUCA1A, GUCY1B1, H2AC25, H3C12, HLA-B, HMGN5, HNF1B, HOXB2, HOXC11, HSBP1L1, HSD3B1, HSF2BP, HTR6, IFI35, IGLV@, IL17RA, IMPG1, IRS2, ITLN1, KCNQ5,
KIF6, KIR2DS3, KLK11, KRTAP2-3, LELP1, LIN7A, LINC00163, LINC01087, LOC100129361, LOC100422781, LOC100507156, LOC100507634, LOC100996579, LOC101927058, LOC101928893, LOC142937, LOC283788, LOC284294, LOC286121, LOC441167, LOC441454, LOC646241, LOC730101, LRRD1, MAGEA11,
MAGEB2, MAGED1, MAMDC4, MAN1A1, MAP3K21, MARCKS, MCF2, MIR1-1HG, MLXIP, MN1, MTMR1, MYL2, N4BP2L1, NAP1L3, NOG, NPBWR2, NPTX2, NSUN7, NUAK1, PARD3B, PCDHB5, PCDHGA11, PDGFC, PDK4, PER3P1,
PIK3C2B, PKIB, PLAT, PLCE1, PMCHL1, PPME1, PRICKLE2-AS3, PRTFDC1, PSMB8, PSMB9, PTGER3, PTPRK, RABGAP1, RASGEF1B, RBBP8NL, RBFOX2, RGS12, RND3, RPS23, RXYLT1, S100A4, SCG2, SCUBE1, SH3RF2, SH3TC2,
SIGLEC15, SLC13A1, SLC14A1, SLC17A4, SLC27A6, SLC7A11, SLCO1A2, SOHLH1, SORL1, SPAG17, SPARC, SPEN-AS1, ST6GALNAC3, STC2, STK32B, STPG3-AS1, STXBP6, SULT4A1, SYTL5, TAF5LP1, TBC1D7, TFPI, THBS1, TIPARP, TIPE2,
TJP1, TM4SF18, TMEM200A, TMEM242, TMEM45A, TMEM47, TMEM72-AS1, TMSB15A, TNFRSF21, TSPAN13, TSPAN5, TUBA1B, TWIST1, UBE2L6, UGT8, USP39, VCX2, WDR72, WFDC9, WWOX, XK, XKR4, ZBTB16, ZDHHC11, ZIC1,
ZMAT1, ZNF135, ZNF136, ZNF252P, ZNF404, ZNF711

Decreased expression (245):
ABCA13, ABCA17P, ABTB3, AEBP1, AFF3, AJAP1, AKR1C1, ALDH18A1, ALDH2, ALOX12P2, ANKRD45, AP1S1, AQP8, ARNT2, B3GALNT1, B3GNT5, BCAR4, BCL2A1, BNC1, BRD10, BTBD10, BTNL9, C19orf33, C22orf15, CALCR,
CAMK2N1, CAPS2, CCRL2, CD302, CD68, CD70, CDA, CDC42EP1, CDH11, CDH22, CDHR2, CHGB, CHRNA9, CHST2, CIZ1, CLDN5, CLMP, CNTN5, COL17A1, COQ3, CORO2B, CRIP1, CRIP2, CRPPA-AS1, CTNS,
CTSB, CXCL1, CXCL3, CYBRD1, CYP4X1, DDX3Y, DENND1A, DMKN, DNAAF3, DNER, DSP, DUSP6, ECEL1, EEF1G, ELAVL4, EPB41L3, FAM20A, FAM95A, FBXO6, FCRLB, FGF1, FIS1, FKBP11, FOXQ1, GALNT4,
GARIN5B, GAS6-AS1, GIMAP5, GOLGA3, GPATCH2, GPR82, GPRC5A, GRB10, GRK7, H1-0, HAS3, HES4, HIPK1, HKDC1, HMOX1, HOXB9, HTR7, IFNA14, IGSF1, IGSF3, IL36R, INTS9, ISG20, ITIH4, ITPKC,
ITPRIP, JAG1, KBTBD11, KCNIP3, KDM6B, KHDRBS3, KIF5A, KLF15, KLF4, KLRK1, LINC00518, LINC00656, LINC01003, LOC100129476, LOC100130987, LOC100507513, LOC101927990, LOC101928324, LOC101929284, LOX, LRATD1, LRRC4, LRRC61, LTBP1, LY6K,
MAGI2-AS2, MALL, MAP7D2, MAS1, MATK, MCTP1, MDK, METRNL, MFAP2, MIPEP, MLPH, MMP1, MMP28, MOB3B, MOBP, MYD88, MYO10, NAGS, NALCN-AS1, NDUFS7, NECTIN3, NEFL, NELL1, NFKBIZ, NHP2,
NLGN2, NPAS2, NPR2, NRIP3, NTM, NUP88, OR52A1, OR5I1, OSCAR, OSCP1, P2RX5, P2RX7, PABPC5, PAEP, PDE2A, PICSAR, PIK3CD, PIP, PKIG, PLAGL1, PLD5, PLEKHF2, PODXL, POLR1H, PPP2R5E,
PROCR, PROSER2, PRR34-AS1, PYGL, RAB25, RAB31, RAB33A, RBP7, RNF182, RPP25, RPS4Y1, RRAGD, SASH1, SAXO2, SCCPDH, SDC1, SERPINB2, SFR1, SGK1, SH2B2, SH2D2A, SHC1, SLC10A4, SLC34A3, SLC46A3,
SLC68A1, SOX7, SPACA6, SPAG1, SPESP1, SPP1, SQOR, SRRM2-AS1, SSTR1, STING1, STK32C, SULF2, SURF2, TBX10, TDRP, TECTB, THBD, TMCC3, TMEM207, TMOD2, TNFRSF19, TOLLIP, TP53I13, TRAJ17, TRIML2,
TRPC3, TRPM2, TSPAN31, TSPAN7, TXN2, TXNIP, UBTD1, UFC1, UPF1, UPP1, VAT1L, ZBTB7B, ZDHHC3, ZNF114, ZNF185, ZNF470, ZNF808, ZNF883, ZNFX1, ZSWIM6
